# ZNF19

Organism: Homo sapiens
Source: CM4AI KOLF21J CRISPRi Gene Perturbation Atlas, Harmonizome

Up-regulated genes (196):
ELMO3, HELLS, CCDC9B, TG, PRB1, TENT4A, CHRNA1, PKP3, SHISA4, ACSS1, NRAP, CD6, NKPD1, DEFB136, SDF4, GH1, FGF10, TEX29, FTCD, ADIG, CAMK2A, MUC6, CHN1, MINAR2, ART5,
SAMD4A, ERVK3-1, TMEM88, DNAJC22, KRT86, PIGZ, GPRC6A, NANOS2, SLX1A, AKNAD1, MCF2L2, ST18, CYP2C19, CEND1, PDCL2, RSPH4A, APRT, HTD2, PAGE2B, TREML1, GFAP, FIMP1, FOXD1, EHD4, ANKRD13D,
GNRHR, AMHR2, CYP3A4, MUC5B, FNDC1, PTH1R, PGLYRP4, NUDT9, ATL1, VPS51, LOC114841035, FAM221A, TPPP, HLF, EMC4, FXYD7, SPMAP2, HELT, GBP6, GOLGA6B, TSPYL4, TNFSF18, SLC12A3, RUNX3, PPME1,
ASB12, GDNF, ALOX5AP, GLYATL1B, ERO1A, SMG6, LGALS14, SHBG, DLX3, ZNF512, VWA3B, H2BC3, TAF10, NRSN1, SLC46A2, KNG1, TPPP3, SMAD3, PCDHGA7, MRGPRX3, RXRG, ACADVL, LAPTM5, MACROH2A2, MGAT4D,
NDRG1, NASP, DUSP29, FRS2, TM9SF3, BTG4, ACER1, CENPX, OOSP3, MAP3K8, WDR33, CACNA1S, F7, C19orf84, GLT6D1, TPTE, CALCA, ZSCAN5B, CLDN14, CHRNB3, CD5L, SH2D1B, CNNM2, STMP1, F5,
MPO, C21orf91, DUSP12, CRYBA1, BMP2, XCR1, TEX38, S100A1, RARRES2, ZNF605, CFHR1, PCDHB1, ASCL3, NIPA2, BSND, AIFM1, GALR3, CFAP276, FPR2, ARR3, CLSTN2, ROBO4, SLC6A12, ARSF, NUPR1,
TMPRSS11A, CCL15, USH1G, PIP, TUBB8, ERVV-2, AQP8, CYP4B1, CRYBA4, MPRIP, GPD1, LOC124903233, CYTH1, HLA-DOB, MUC7, PTPMT1, GALNT5, KRI1, GATA4, PEAR1, ZNF436, NWD2, NCF1, GOLGA6C, THSD8,
PDC, MAN1C1, CLP1, APOA2, TPBGL, PLCZ1, CD8B, CD79A, NR2C2, OR13A1, LOC124903317, PTGER1, WNT7A, CSAG3, DDX27, SPRR1B, TLR8, ATL2, LCN12, NCKAP1L, LRRC24
